Gene set: 14d NPAA
Species: Rattus norvegicus
Database: Enrichr library TG GATES 2020
Set type: genes differentially expressed in rat or human cells and tissues after a compound
Resource: https://toxico.nibiohn.go.jp/english/

Genes (488):
Rbfa, Mreg, Ccdc167, LOC102554026, Irs2, Hbb-b1, Pla2g12a, Aldh1b1, Id4, Ddc, Hdac2, Inhbc, Ttc36, Cyp4b1, Acer2, Nap1l1, Pde4dip, Fam117b, Steap3, Cyp4f6, Fgf1, Ppa2, Gucy1b2, Acsm2, Luc7l3,
Pth1r, Cyp4a3, Ubxn4, Crybg2, Map1lc3a, Mmp24, Fabp5, Ghrl, Ca1, Abcc3, Tmem53, Aqp7, Lcn2, Aldh1a1, Klf11, Arl6ip1, Arhgef3, LOC102550824, Gpatch4, TCPM1, Slc44a1, Lhx2, Fgf21, Insig2, Dusp6,
Ptprf, Spon2, Zbtb1, Slc23a2, Kcnj15, Aldh5a1, Scn1b, Psmb10, Dab1, Gpr146, Foxh1, Dram1, Serpina6, Eci1, Ethe1, Aadat, Decr1, Plgrkt, Pou6f1, Nrg1, Tmem106a, Mims2, Prss23, Ca3, Ftcd,
Osbpl3, Olfml3, Dio1, Map7d1, Ugt2b34l1, Msra, App, Nnmt, Igfals, Jam2, Il1rn, Dlgap1, Palm2akap2, Junb, Tnk2, Ltc4s, Ano7, Gbe1, Cdc25b, Ppp2r1b, Id2, Fgl1, Acot2, Pabpc1l2a, Ca5a,
Pla1a, Adipor2, Plin2, Irak3, Il7, Chek1, Cd320, Nufip2, Enpp1, Sult1c2a, Tuba4a, Ermp1, Sqle, Nupr1, Stard13, Xiap, Abcc6, Kynu, Ppdpf, Sik2, Zfp697, Krt18, Lrp5, Psat1, Aldh1l2,
Pter, Slco1b2, Sult2a2, Spink1, Atosa, Tns2, Slc39a8, Adora2b, Osgin1, St6galnac3, Impact, Slc46a1, Jak3, Reln, S100a9, Ppp2r2d, Msh3, Ppm1l, Cdk14, Cabcoco1, LOC100912167, Alox15, Slc25a13, Aspdh, Serpina3m,
Il33, Sergef, St8sia1, Cxcl12, Gga2, Prlr, Siae, Tmem150c, Disp1, Comtd1, Cul2, Chac2, Zdhhc23, Tardbp, LOC102550246, Sult2a6, Acly, LOC134484068, Usf2, Acsl3, Arhgap42, Rnf144a, Ppl, P2ry14, Exph5,
Mt2, Pdk1, Akr1c3, Trib3, Cars2, Trafd1, Cited2, Xpnpep2, Rpp21, Serpina7, Npas2, Slc13a4, Trib1, Abi3bp, Lbp, Ehhadh, Pon3, Mup4l1, Lipc, Alad, Cacna1f, Nampt, Rrs1-ps9, Slco3a1, Cyp4f1, Aldoa,
Dpp6, Fabp12, Ablim1, Cpne8, Clcn5, Lgsn, Cyp4a1, Akr1b7, Mgll, Asns, Kng2, Lcmt1, Pex11a, Snrpa, Adhfe1, Acy3, Aig1, Ehbp1, Pygl, Spin2b, Adgrg2, Mcee, Asah1, Akr1c1, Ca5b,
2610008E11Rikl, Cadm1, Hdhd3, Wfdc21, Rbm39, Rab30, Slc6a6, Hmox1, Dpys, Adgrv1, Ppp1r3b, Slc4a4, Retsat, Elovl2, Shpk, Inhba, Bmal1, Cyp3a18, Rmdn2, Riox1, Cyp2f4, Dsc2, Cyp2d4, Dap, Cimap1b,
Cmya5, Reep5, Crem, Tkfc, Ppard, Topbp1, Igfbp3, Slc22a8, Nav2, Ifitm3, Zdhhc2, Vnn1, Saxo6, Ivd, Dact2, Gstt3, LOC102549726, Epcam, Rb1, Zmym5, Marcks, Bphl, Plpp2, Crat, Adora1,
Cd63, Gde1, Nr1d2, Tfrc, Cmtm6, Gucd1, Cidea, Pld1, Tm7sf3, Rnf11l2, Lrtm2, Stat3, Mmgt1, Ccdc80, Tinf2, Prcp, Mrps33, Abcb1a, Emcn, Cdh17, Ipo11, Rnpepl1, C4bpb, Abcc8, Tnfrsf21,
Adss1, Gatm, Tom1l2, Yipf2, Gnl3, LOC684841, Hadhb, Selenoi, Ca14, Gstm7, Gulo, Slc22a7, MUP8, Vipr1, Poglut3, Stac3, Fggy, Hao2, Slc44a4, Cela1, Mindy2, Herc1, Nox4, Dnaaf9, Rhof,
Nim1k, Nrep, Isyna1, Notch1, Pnkd, Gpx2, LOC501038, LOC100912602, Loxl2, Neu2, Abat, R3hdm2, Alas2, Nt5e, Clpx, Lurap1l, Lgals3, C12h12orf43, Slc29a1, Copg2, Urad, Iyd, Mmp2, Cxcl13, Sectm1b,
Ceacam1, Esr1, Bnip3, Fmo5, Acot1, Paqr9, Sod3, Tsc22d1, Prxl2b, Slc45a3, Fbxo9, Poteml2, Aldh1a7, Bbox1, Rdx, Atf4, Bkgd, Lrat, Flvcr2, Pitpnm1, Il1r1, Prtg, Trim36, Acsm5, Tbl1x,
Cxcl1, Hdip1, Emp1, Map4k4, Extl1, Slco1a6, Trim25, Sez6, Apoa4, DSG1A, Rprm, Stk38, Wdr89, Chpt1, Acaca, Serpina5, Klf10, Plaat3, Hdc, Enc1, Pklr, Prkar2a, Fxyd1, Mpc1, Zscan5b,
Irs3, Pelo, Tmem62, Selenow, Lima1, Tnfsf13, Rin2, Arhgap24, Pcsk6, Nrbp2, Elovl5, Khk, Stk24, Csrp2, Cpq, St8sia3, Slc27a1, Mtmr7, Elapor1, Apon, Pspc1, Trim24, Lox, Spa17, Csrp1,
Ccnd1, Ecm1, Id3, Anxa7, S1pr1, Slc10a2, Atp13a5, Lect2, Apoc2, Slc4a1, Gucy1a1, Sepsecs, Rdh5, Olr59, Dcxr, Ankrd44, KIS2, Hamp, Pdgfrb, Plscr1, Obp3, Scd, Vps13c, Hsd11b2, Avpr1a,
C5h1orf50, Cldn25, Cyp2d3, Dab2, Smad7, Mycbp2, Phgdh, Gucy1b1, Inhbb, Gsta3, Mgst3, Etnk1, Kdm5c, Gldc, Dnase1l3, Krt87, Btg3, Zwint, Dcn, Bdh1, S100a8, Cd163, Lrrfip1, Dhrs7, Spsb4,
Ptprd, Rogdi, Omd, Bmf, Serpine2, Vegfb, Pmepa1, Chac1, Marveld1, Colec11, Ech1, Net1
